Organism: Homo sapiens
Source: PTMsigDB
Category: sites that change under a treatment, curated by PhosphoSitePlus

Proteins with sites that go up (2):
- AKT1 (AKT serine/threonine kinase 1): S473 up; PMID 20958264, 17974989
- AR (androgen receptor): S310 up; S651 up; S96 up; S83 up; S16 up; S258 up; S426 up; PMID 15684382, 17325038, 12015328, 15239671

Signature: R1881
